# AA-90-YI00_10uM

Organism: Homo sapiens
Source: Harmonizome dataset NIBR DRUG-seq U2OS MoA Box Gene Expression Profiles
Set type: drug perturbation
Association: gene-drug perturbation associations by differential expression of gene following drug perturbation
Measurement: gene expression by RNA-seq

Dose=10uM, 3-(5-(Aminomethyl)-1-oxoisoindolin-2-yl)piperidine-2,6-dione (Novartis, 59443280)

Increased expression (13):
FBXW5, RPL31, UCK2, APRT, MYL2, PSMD12, SPCS1, REX1BD, PPDPF, DMAC1, VAPA, PQBP1, BLVRB

Decreased expression (3):
EMC10, ATP6AP1, ARF5

Link: https://pubchem.ncbi.nlm.nih.gov/compound/59443280
